Organism: Homo sapiens
Source: Enrichr library LINCS L1000 Chem Pert
Set type: genes differentially expressed after treatment with a drug or compound
Resource: https://clue.io/

Up-regulated or higher (29):
IGHM SLC27A3 DICER1 DTNA CDK1 SOX11 RPA1 RREB1 NPEPL1 BBS4 PSMB5 NIPSNAP1 HAVCR1 PKLR NR0B1 AURKA KRT12 LAMA5 ITGB2 YIPF1 WSB2 PPIA REEP4 IL6ST NR0B2
ITGA2B BNC2 H2BC8 WNT7A

Down-regulated or lower (13):
KAZALD1, ACSBG1, TRAPPC3, DDX17, CARMIL1, FPGS, ADA, APPBP2, ARHGAP28, CHRNG, NPRL2, AMDHD2, ZNF821

Gene list: CPC019 A375 6H-BRD-K44136596-10.0
